# Interleukin-13_human_Breast cancer - MCF10CA1a cell line (pLKO-shSCR)_GSE57677_ligand:242

Organism: Homo sapiens
Source: Enrichr library Ligand Perturbations from GEO
Set type: genes differentially expressed after treatment with a ligand
Resource: http://www.ncbi.nlm.nih.gov/geo/

Up-regulated or higher (324):
TBC1D19, MFSD8, SNORD12C, SLC22A16, MIR34A, NABP1, AWAT2, EVI2A, ANXA10, OR52E8, ZNF716, OR14I1, TRIM22, NR1D2, OR13H1, AQP3, NKAIN3, SLC39A8, CASP7, AADACL3, INHBE, OR51Q1, LFNG, TREML3P, OR6V1,
TMT1B, NRP1, RETREG1, OR2T10, GIMAP2, SNORA75, PSMB9, TNFAIP6, MAGEB3, SERPINF1, GID4, CHTF8, PALMD, SLITRK3, NANOS2, BIN2, ZNF805, SERPINB13, CCNE1, GUCA1C, LAMA4, TNIK, LY75, LINC00905, DEFB127,
SPRY1, LGALS9, CKMT2, RASA4, LINC01124, NUP210P1, SAMD9L, RASSF6, PGM5, MIR103B2, LRRC31, PLXNA2, CD28, MIR29C, TPTEP1, PMS2CL, GALNT7, OR51M1, RFNG, C5orf46, KIAA1586, C22orf15, SNORA29, ITPR1, CCL26,
SNORD59B, OR7D4, EPHA4, CATX-1, RBM46, SPTLC3, TIMP1, SNORD58A, LOC389765, OBP2B, DUSP28, TNS4, LOC100129884, NFIL3, DNMT3B, ADCY10P1, KLRA1P, ELK3, SIDT1, CHRDL1, MOB3C, CREB3L1, KLHL30-AS1, HBEGF, RAPGEF5,
CLLU1-AS1, SOWAHC, MIR21, OR2T35, ZNF705A, SEMA3A, GCRG224, THBS1, IL7R, TRIM31, APOL6, TBATA, IRF1, BTNL3, ZNF804B, TWSG1, GOLGA6B, GPHA2, SNORA70B, DNASE2B, LRRC8D, NECAB1, ANPEP, ACTR3C, DAAM2,
MME, CFI, PUS10, SCAMP5, RNF216P1, FLJ32742, TLR3, ARL4C, MYCNOS, SNORD15A, CYTIP, FRG2C, RNU5B-1, PRKN, C20orf203, BMAL2, PRSS1, SNORA2A, CXCR5, SNORD52, GSTT1, TP63, MBNL2, ANGPTL1, LOC392364,
PLAC8L1, CIAO1, OR11A1, SLC26A2, SERPINC1, OASL, RFPL4A, LOC100131541, ASIC1, ATP13A3, DSERG1, PDILT, CARINH, CIMAP1B, MIR412, LRCH1, CADM2, TLE1, MYH15, OR3A3, TSLP, PLXDC2, CRIPTO, LINC00526, RNF19B,
DNTT, CTSC, RNF125, MIR520C, CD180, TCEANC, MAOA, TBL1X, GPR21, KLHL3, LIMA1, SNORD116-18, OR10A5, TMEM98, ABCC2, HMGCLL1, SNORD53, ZNF443, PAPPA-AS1, LOC440896, DTX3L, MIR365A, LOC100131756, PDCD1LG2, BRDT,
PCDHB3, LINC01561, CXCR6, LRRN3, SERINC5, SNORA13, IFIT3, ZNF717, CEP15, C11orf96, RAB17, SLC8A1, FLJ30679, MMP10, SPINK1, TEX15, SNORD42B, UCN2, EML5, PTPRE, SNORA55, LYPD6B, WFDC11, TNC, ALOX12,
FLACC1, TMEM244, PLAAT4, ZDHHC22, BTG1, C2orf76, RCBTB1, GALR1, ID4, HBZ, SLC19A3, FLRT3, LIFR, ATF5, SAXO6, RNU5A-1, SNORA21, LIN52, CAPN6, CETN1, SERPINB4, DPYD, PARP14, SMOX, GAFA1,
GAFA2, WDR49, DSG1, PRKACB, GPR141, FLJ42393, FAM53B, TRGV5, SNORA16B, HK1, SLIT2, GPC6, HPDL, MEIS3, CXCL1, ACSL5, PLAC8, ERAP2, OR5C1, OR2T8, DEFB108B, CXCL16, FAP, LOC645752, ZNF528,
LOC100129449, HTR2B, KTN1-AS1, OR4C16, CA2, OR52K3P, CR1L, CRYBG1, LRAT, LRRC8C, GEM, REEP1, DIXDC1, OR1N1, FAM167A-AS1, SALL2, IL33R, SERPINB3, TEDAR, SLCO1B3, LCE2C, SNORD117, DOCK8-AS1, SNORD116-2, CD44,
SCGB3A2, KRTAP27-1, MIR517C, KLK12, MIP, SLC28A3, CNPY1, ZNF214, SLCO1B7, TOM1L2, FNDC3A, PPARG, GCNT3, ACAD8, HBB, SLC5A3, TRIML1, OR52E2, EFL1P1, FOSB, KLHL8, SOHLH1, IL13RA2, ZSCAN9

Down-regulated or lower (276):
LINC01559, CCDC80, GLRA3, SDC2, ACBD7, GPX2, CD24, CTSL3P, SEPTIN3, SGK1, CCDC191, ZNF295-AS1, RASSF9, BNIP3, VEPH1, TMT1A, OR2G6, TAS2R41, PSMD9, NUPR1, CMAHP, GLIS3-AS1, SLC67A1-AS, SCARNA13, DKK1,
KRT10, FAHD2A, RNU4-2, GDPD3, ITPRID1, SIGLEC5, SNORD33, LOC100133267, MIR320C1, FLJ44896, HIGD1B, CCDC12, RAB30, GSTA1, PRSS16, APOBEC3B, ZNF682, LINC02901, LOC728690, CRIPAK, PLA2G10, RNF157, RNF40, FIBP, KLK5,
LOC100508226, FIGNL1, CASZ1, TMEM116, FOLH1, SMOC1, DNAJC30, SPTSSB, TMEM45A, PSPH, FAM131C, ASPSCR1, ZNF675, ISG15, MTLN, TUBB7P, ADAMTS17, WDR54, RDM1, BSCL2, CYP4Z1, LOC153684, CLCA4, SNORD3D, ALAS2,
KRTAP5-5, CGRRF1, CA5A, ANKRD20A5P, LINC00470, KRT81, TRDN, PGLYRP3, RPL23P8, PNLIPRP3, CCDC167, LANCL3, OR2A2, H4C2, SNORA38, ENPP5, SFTPD, TSGA10, PIEZO1, PRRG2, HSD17B6, SNORD74, FMO9P, CD207, ABCG1,
ADGRL3, CLDN8, TGFB2, FGD5, ALDH3B2, TIRAP, OR2B6, HPGD, RASAL3, FBXO42, CEACAM6, ALDOC, ARAFP2, DPH6, PLSCR4, ANXA3, SMPDL3A, KRTAP20-1, CARTPT, SLITRK6, USP27X-DT, ZDHHC14, CES1, FLJ25715, CD101,
LOC100132099, MIR646HG, LY86, PRLR, ACOT1, OR5M3, FLJ43315, GSTA4, SCEL, DNAI4, VLDLR-AS1, INSL4, IFI44L, ZNF487, KIR3DX1, RIBC2, TTYH3, IFI27L2, CP, SNORD41, FAM171B, TTPAL, GPRASP2, HPF1, MAP2K2,
LRRC37A11P, SNORD116-14, TP53I3, CCDC121, SULT1A2, SNORD13P1, VN1R4, LOC441233, HS3ST5, ZIC1, APH1B, PRSS23, FTL, RPSAP52, SNORD116-5, CFAP251, ARHGEF6, FGFBP1, HSP90B2P, SPATA45, LOC286297, SNORD116-6, ZNRF3-AS1, SPN, EPB41L4A,
KRT9, LOC100130916, STC1, GRAP, SNORA62, LDHAL6A, RHBDL2, MRPL15, VPS37A, GLYATL2, FCHSD1, ALOX12B, PCDHB14, CDRT15, CUZD1, IFT70A, SNORD1C, CLYBL, RPL34-DT, LOC100129860, MPEG1, NPY6RP, TMEM47, ATP10B, KHDRBS2,
BCL2L1, MTERF3, UCA1, ESPNP, DCST2, PLA2G7, ATL1, RAB3B, WIPI1, MYOM1, QPCT, SIX6, ATP1A2, FUT3, CPA2, ACE2, ANKRD20A9P, ZNF396, SPARC, POPDC1, CEACAM5, CASP14, SPTBN5, ERG28, VAT1L,
KLK6, LPCAT2, OR52B4, LYZL2, SUPT20HL2, SNORA7B, SNORA20, ARHGEF38, TMEM17, FLJ46010, FOLR1, KLHL26, TNNT3, DNM1P46, VTCN1, CDA, FUT2BP, DDX11L9, LEMD1, TMEM256, SPMIP10, MS4A15, CFAP300, STOML1, PSMG4,
SLC5A1, DEFB109B, LOC100134868, LOC100506242, CYP4X1, SYTL2, MALL, WDR46, PEAK1, AAMDC, LOC100130876, TEX9, AGR2, TBC1D3P5, SCNN1G, SETD9, NDUFB1, RPPH1, AKIP1, NUDT16L2P, FAM133A, DNAL1, TELO2, CALHM5, GBA1,
SPRR1B

Study: GSE57677
